IGF1R knockdown 96h HA1E
Homo sapiens, Enrichr library L1000 Kinase and GPCR Perturbations

Set type: genes differentially expressed after knockdown, knockout, mutation or overexpression of the named gene
Resource: https://clue.io/

Up-regulated or higher (300):
ABCD4, ABO, ADAM15, ADGRE1, ADSL, ADSS2, AGR2, AKAP17A, ANGPT4, ANKRD26, AP3B1, AP3B2, AP3S2, APBA1, APBB3, APOBR, ARF3, ARL6IP4, ASTE1, BCL7A, BEST1, BICRAL, BTN2A3P, BUD31, C19orf73,
C22orf31, C2orf68, CCNF, CCPG1, CD22, CD4, CDA, CDC25A, CDK16, CEACAM4, CELA2A, CEP131, CEP290, CES1, CFAP46, CINP, CLDN11, CLN6, CLN8, CNOT4, COL4A1, COPS3, COQ8A, CPSF4, CRAT,
CREBBP, CROCC, CTRL, CXCL6, CYP2A7P1, CYP2F1, DBP, DDAH1, DDIT4, DDX31, DEFA6, DENND4B, DGCR6L, DHRS2, DHX34, DHX8, DPF2, DRC11, DUS4L, DYRK2, EFNB1, EIF2AK3, EIF3F, EIF3H, EMX1,
ERAL1, ERBB3, ETAA1, EXOC7, FAM120C, FAM90A1, FARS2, FGFR2, FLJ20712, FOXL1, FRAT1, FSTL4, FYCO1, FZD4, GABRB1, GAD2, GOLGA6A, GOLIM4, GPC1, GPR135, GPR52, GPSM3, GRM8, GTPBP1, GUCY2F,
H1-6, HAPLN2, HCG9, HES2, HLA-DPA1, HMGA1, HROB, HS3ST1, HSD3B2, HSPA1A, HSPA9, IDUA, IFT122, IFT74, IGF2-AS, IGKV4-1, IL25, IL2RB, INSR, ISG20L2, ITGA2, JRK, KATNIP, KCNJ9, KIF15,
KIF16B, KIF2A, KIR3DX1, KIRREL1, KLF3, KLHL18, KLHL26, KLHL9, KNOP1, KRT35, LAP3, LCN2, LMX1B, LOC100130354, LOC100507619, LOC92249, LPL, LRRC3, LRRC32, LTC4S, LTF, LYRM4, MAPK10, MAPK7, MAST2,
MATN1, MAU2, MCM3AP, MED14, MEF2D, MIP, MMP16, MMRN2, MRPS11, MRTFA, MTNR1A, MX1, MYO1F, MYO7A, MYO7B, MYO9B, NAA40, NAT9, NENF, NHP2, NINJ2, NIPSNAP2, NLK, NOL6, NR2F6,
OR1F2P, OR51E2, OSBPL7, P2RY13, PBX1, PCDHB13, PCDHGA10, PCDHGA8, PCNP, PDE4DIP, PFKFB1, PIK3C2B, PLA2G2E, PLA2G3, POFUT2, POU3F4, PPIL6, PRDM10, PRDM8, PRELID3A, PRG3, PRICKLE3, PRKCH, PRO2964, PRPF18,
PTGS2, QRICH1, RABEP2, RAD54L, RAP1GAP, RAPGEF2, RASIP1, RBBP9, RFX1, RGS12, RND3, RNF40, RPIA, RPL10L, RPL19, RPL28, RPL37, RPLP1, RPP40, RPRD1A, RPS14, RPS27, RREB1, RWDD3, SAMHD1,
SAXO6, SBF1, SCN5A, SEMA4G, SERPINA3, SGCG, SH2B1, SIGLEC8, SIN3B, SLC12A5, SLC14A2, SLC1A4, SLC24A1, SLC34A1, SLC39A9, SLC5A7, SLC68A1, SLC6A5, SLC7A2, SLC8B1, SLCO1A2, SNIP1, SNRNP70, SNTB2, SNW1,
SOX1, SPATA2, SPIDR, STEAP1, STK10, STXBP5L, SYN2, SYT12, TAF1A, TAGLN, TASL, TCF7, TEX261, TEX28, TGFB3, TGOLN2, TMEM14B, TMEM63A, TNFRSF4, TOMM70, TOX4, TRIM5, TRIM52, TUBB7P, TULP1,
UBE2B, UBQLN4, UCP1, URI1, USP3, USP39, USPL1, UTP14C, UXT, VIM, VIPAS39, WDR55, WIF1, WNT1, WSB2, WTAP, ZBTB6, ZFP30, ZNF227, ZNF280D, ZNF324B, ZNF335, ZNF518A, ZPR1P1, ZSCAN12

Down-regulated or lower (300):
ABCF3, ABCG4, ACADVL, ACBD4, ACOT7, ACSL6, ACTN4, ACTR1A, ACVR2B, ADAM20, ADCY10, ADCYAP1R1, ADRA1A, AGFG1, AKAP5, ANAPC5, ANK2, ANKRD13C-DT, ANKZF1, ANXA2P3, ARL4D, ARPC5, ASAP3, ATG4A, ATMIN,
ATP6AP1, AZGP1P1, BICC1, BOK, BPESC1, BTRC, C10orf88, C5AR2, CABP1, CAPG, CASZ1, CCL16, CCN1, CCZ1B, CD47, CD81, CDCA4, CERS2, CFAP410, CFL1, CHRNA6, CHRNB3, CMA1, CNPY2, COL19A1,
COMT, COPG2IT1, COX17, CRYBA4, CST7, CYLC2, CYTH3, DDX1, DHTKD1, DLGAP2, DLX6, DNAJA3, DNAJB12, DOK1, EDAR, EMCN, ENC1, EPOR, ERBB2, ERGIC3, ETV2, EZR, FADD, FAM131B, FAM216A,
FARSA, FGB, FGF6, FILIP1L, FKRP, FLJ13224, FOXP3, GABARAP, GABARAPL3, GCGR, GCNT2, GDNF, GGA3, GHSR, GJA5, GNG12, GP5, GPR157, GPR50, GSK3A, H2AP, HAUS5, HCG26, HDAC7, HECW1,
HERC4, HEXA-AS1, HIF3A, HMGXB3, HNRNPA3P1, HTR1D, IFNA4, IGHV5-78, IL36RN, IRGC, ISOC1, ITGA5, ITGA7, JADE3, JPH2, KCNC2, KCNV1, KDM4D, KDM5B, KIAA0040, KIAA0408, KIDINS220, KIR3DL3, KRT37, KRTAP4-7,
LAMA3, LBR, LMBR1L, LNPEP, LOC100507009, LOC100508797, LOC730227, LONP1, LRAT, LSM2, LY6G6D, LYPLA2, MACROH2A2, MAGEB3, MAGEB4, MAPK11, MBL1P, MDFI, MED25, MED31, METAP1, METTL25B, MGAT5, MIA2, MMP19,
MORC1, MRM1, MRM2, MRPS31, MS4A5, MSN, MTMR1, MTNAP1, MTNR1B, MUS81, MYD88, MYL9, N4BP3, NACA2, NCDN, NCKIPSD, NCLN, NCS1, NDUFB4, NELFCD, NEO1, NEU2, NEUROD6, NIN, NMBR,
NME1, NOL9, NOP14-AS1, NPY2R, NRG2, NSL1, NTN3, NUDC, NUP93, NXN, OGDH, OR10C1, OR10H3, OR2J3, OR3A2, OR7C1, P2RY10, PADI3, PBX2, PCBP4, PCDHA3, PCYT1B, PDE6H, PDLIM7, PFDN1,
PFN1, PGAM1, PHF24, PIN1P1, POU5F1P4, POU6F1, PPP1R11, PPT2, PRDM13, PRKAA2, PRKACG, PROCR, PRPF39, PSENEN, PTH1R, PZP, QPCTL, RAF1, RAMP2, RAVER2, RDH8, RECQL4, RECQL5, REEP2, REM1,
RFC2, RHOT2, RIN1, RNF123, RNF208, ROM1, RPL13P5, RPL23A, RPL32, RPL34, RPL7A, RPS10, RPS23, SATB1, SCAND2P, SCGB2A1, SCLY, SCUBE3, SDK2, SEPHS1, SFT2D2, SGCA, SGCB, SINHCAF, SLC25A31,
SLC2A11, SLC33A1, SLC35C1, SLC39A2, SLC52A2, SLC5A4, SLC6A2, SLC9A7, SLC9D1, SLCO1B1, SMAD9, SMO, SPARC, SPATA1, SRF, SSNA1, SUZ12, TACR2, TAGLN2, TAS2R16, TCF12, TCF3, TFDP2, THPO, TMPO,
TMX1, TNPO2, TOR3A, TRAPPC14, TRAV8-3, TSPAN5, TUBB6, UBIAD1, UBQLN3, ULBP2, ULK4, UNC93A, USP32, VCL, VEZT, WWTR1, XPNPEP3, YPEL5, ZBTB7B, ZCCHC4, ZNF197, ZNF205, ZNF480, ZNF550, ZSCAN32
